Gene set: CPC006 RMGI 6H-BRD-K52075040-44.4
Species: Homo sapiens
Database: Enrichr library LINCS L1000 Chem Pert
Set type: genes differentially expressed after treatment with a drug or compound
Resource: https://clue.io/

Up-regulated or higher (135):
CGRRF1, PLS1, NPM1, C11orf71, FUT9, SLC22A1, ASB4, PAGR1, CD164, UBE2C, ARL3, OLFML2B, FUBP1, ATPAF2, CCDC59, AGFG2, SLC35E2A, SIKE1, DPT, GPATCH8, PLP1, AKAP8L, DICER1, TJAP1, APPBP2,
INVS, AMZ2, AMDHD2, KIF5C, ICAM3, TRIM13, KHDRBS3, CGREF1, HSP90B1, PHGDH, PRCP, C1orf35, KAT7, PLXNA1, ZNF586, ISOC1, PLXDC1, PTK2B, SMC1A, S100A13, SNCA, APOE, PSEN1, PKP3, DBH,
PODNL1, CTR9, RNF34, SPACA9, C2CD5, DDX60, RFC2, UBQLN2, FBXL12, IGHM, CLN5, CCNA2, ERAP1, PLS3, EML3, RHOV, HSPH1, SLC30A10, UTP25, CD40, NR2F6, GTF2E2, DENR, HADHA, CORO1A,
GRK5, ERG28, ABCB6, CDHR1, FOXN3, TADA3, DNAI2, ACADL, SPPL2B, CCKBR, SPR, RARB, COPZ2, RBM15B, HERC6, FST, AOAH, ASGR2, RNASEH2A, COQ8A, MYLK, APEH, SSTR3, ADH5, NPBWR2,
POLR2L, DERA, AKAP8, LOXL1, SERPINB3, MZF1, ADGRE5, CCDC144A, ATP11A, HNRNPA3, BMAL1, SRPK3, DMAC2, SLC3A2, FZD1, EPHB1, BBX, ST3GAL6, C5, CLEC16A, CPN2, DHRS12, TERF2IP, PODXL, AK2,
ALDOB, CBLL1, SLC38A6, AMT, PRY, CASP6, APBA1, CCDC25, CD44, IL17RC

Down-regulated or lower (65):
DCAF6, IRF1, DNAJC22, ARID5B, TM4SF1, ARMC6, CCDC33, ARHGEF4, IRF5, HMBS, CXCR5, RUVBL1, RECK, IGFBP1, BAHCC1, SLC25A16, NPRL3, CUL9, KCNJ12, ENDOU, EEF1D, DUSP3, CCDC40, HINT1, DLEC1,
GMFB, NCK2, ALDH7A1, YRDC, RFC5, HEATR1, PPP2R5D, DIP2C, CASP1, CAPG, CRX, BABAM2, GRIN1, STMN1, LSR, COPS7B, ITPR1, COPZ1, WSB1, KCNK5, CALU, DTNA, FAIM, RENBP, ZNF362,
RNMT, ACAA2, CCL18, APBB2, CRYBB1, RFX5, ABCA5, PTPRB, MCTP1, ABCA6, HTR5A, APOA1, ZNF768, DNM2, PTPRK
